# MSH2

Organism: Homo sapiens
Source: Harmonizome dataset CM4AI KOLF21J CRISPRi Gene Perturbation Atlas
Set type: gene perturbation
Association: gene-gene perturbation associations by differential expression of gene A following perturbation of gene B
Measurement: gene expression by RNA-seq

mutS homolog 2. This locus is frequently mutated in hereditary nonpolyposis colon cancer (HNPCC). When cloned, it was discovered to be a human homolog of the E. coli mismatch repair gene mutS, consistent with the characteristic alterations in microsatellite sequences (RER+ phenotype) found in HNPCC. Two transcript variants encoding different isoforms have been found for this gene. [provided by RefSeq, Apr 2012] (NCBI Entrez Gene Database, 4436)

Increased expression (261):
CITED1, ALLC, CHRNB3, TMIE, IRAG2, CLIC5, THPO, C11orf16, APOH, SOSTDC1, DOK7, ALDH3B2, LGI1, CRX, CRHR1, SYT15B, PHOX2A, SMPD3, GPR83, FXYD3, GPR12, ART4, LOC114841035, IL22RA2, SOX13,
UGT1A8, NANOS2, PDYN, TSGA13, ENTHD1, CELF6, CSRP3, PARP3, ASB15, FAM180B, SLC26A4, LIPN, KNG1, SDR9C7, C8orf48, ADTRP, PTGS2, OR4D9, IRX5, TLDC2, SCIN, TWIST1, GRM6, FXYD2, CD34,
ANKRD30B, OR2AG1, TAS2R10, DMRTC1B, SIGLEC5, CIITA, GIMAP8, FBLN7, TRIM74, TRPV5, GMNC, KRT72, B3GNT3, IRX1, RNF17, LOC124906892, PCDHGA9, GBP6, ZNF726, ARID1B, MUSTN1, TRIM31, ASB4, GC, GATA3,
PRDM6, SMIM38, PLAAT4, GNG14, LRRC8C-DT, SPMIP3, CTXND1, OR52P1, ARMH2, VXN, DYNLT4, GK3, EOLA1, MS4A5, COX8C, OR2A14, SLC22A25, CCDC17, PCDHB10, CDX2, ZNF436, RS1, OR2A5, NKX3-1, TAS2R5,
HAPLN2, CCDC92, GDF6, TAS1R1, SAMD11, GSC, S100G, CCR8, SLAMF7, MYH15, NHLRC1, PDZK1IP1, PLVAP, KRT17, PLET1, NIPAL4, CD5L, COX6A2, C22orf42, DRD5, VWA3B, ISL2, ISL1, GRIN3A, CAMK2B,
GLOD5, ZP2, EBF2, GAL3ST2, GAGE10, MR1, EDN1, UBQLNL, BTNL2, AQP7, ITGAM, ZFP92, CFAP47, KRTAP10-2, DEFB136, ERVV-2, PLA2G2D, C10orf105, LRRN4, CCDC70, GOLGA8T, EIF4E1B, SIDT1, CYTH4, PGR,
CHRNA1, AICDA, ARL13A, SCNN1D, MORN5, HTR1B, VAV1, DLX6, PENK, OR5B2, ART1, FCN1, SCN3A, CCNO, TMEM156, PARP15, PTCRA, ACKR1, TRPM8, ASAH2, APOL6, LRRC74A, PRAP1, MMP7, CHRM4,
WBP2NL, TEX38, NLRP5, RUFY4, CD177, IL17B, OR51I2, PDCD1, ISX, TCF21, SLITRK2, RTN4RL1, TMEM79, FCGR2A, PAGR1, IFT27, PKIB, ELP2, RBM48, MTAP, ADAM21, MYOM3, WNT9B, PNPLA4, SNRK,
CELA2A, SNX15, CNOT7, PNMA1, STT3A, SNAP25, SYTL2, OXT, SPATA31H1, PCDHA4, TBC1D20, SETD3, TMEM266, RABGAP1, MOSPD1, EML2, TCF15, TRPM4, RAI14, GEM, TMEM179B, RSRP1, FREM2, SH3D19, KCNK12,
CCNDBP1, ANO6, ADAMTS6, SCHIP1, DPH5, RBM15, ZNF850, GPRC5C, YIPF5, RFX3, TGS1, BUD23, KIAA0319L, IRF4, MATR3, CFAP61, ZBTB5, RAP1A, SLC1A2, EMCN, PHOSPHO2-KLHL23, TYW2, TACR1, SFT2D1, ZNF605,
PLOD1, FNDC5, LRRC4B, THOC7, IRF2BP2, SHROOM3, CUTA, TET3, GOT1, GSDME, FGFR3

Decreased expression (130):
- SLC4A9 (solute carrier family 4 member 9)
- NCF2 (neutrophil cytosolic factor 2)
- CHL1 (cell adhesion molecule L1 like)
- MSH2 (mutS homolog 2)
- ARG1 (arginase 1)
- HCLS1 (hematopoietic cell-specific Lyn substrate 1)
- CACNA2D3 (calcium voltage-gated channel auxiliary subunit alpha2delta 3)
- CLCNKA (chloride voltage-gated channel Ka)
- C10orf95 (chromosome 10 open reading frame 95)
- ADAM23 (ADAM metallopeptidase domain 23)
- ANXA1 (annexin A1)
- SPAG8 (sperm associated antigen 8)
- C1orf202 (chromosome 1 open reading frame 202)
- GH2 (growth hormone 2)
- NR2E3 (nuclear receptor subfamily 2 group E member 3)
- NUTM2G (NUT family member 2G)
- ECM1 (extracellular matrix protein 1)
- PLA2G4E (phospholipase A2 group IVE)
- CPZ (carboxypeptidase Z)
- EBF1 (EBF transcription factor 1)
- HES2 (hes family bHLH transcription factor 2)
- CHRNA10 (cholinergic receptor nicotinic alpha 10 subunit)
- VCX (variable charge X-linked)
- SMIM45 (small integral membrane protein 45)
- CES4A (carboxylesterase 4A)
- KRT86 (keratin 86)
- IL1R1 (interleukin 1 receptor type 1)
- GGACT (gamma-glutamylamine cyclotransferase)
- ACOT1 (acyl-CoA thioesterase 1)
- OR2A1 (olfactory receptor family 2 subfamily A member 1)
- HNF4G (hepatocyte nuclear factor 4 gamma)
- PDE6C (phosphodiesterase 6C)
- AADACL3 (arylacetamide deacetylase like 3)
- KCNJ8 (potassium inwardly rectifying channel subfamily J member 8)
- LYVE1 (lymphatic vessel endothelial hyaluronan receptor 1)
- ADAD2 (adenosine deaminase domain containing 2)
- KHDC3L (KH domain containing 3 like, subcortical maternal complex member)
- DIO2 (iodothyronine deiodinase 2)
- CXCR5 (C-X-C motif chemokine receptor 5)
- MAP3K19 (mitogen-activated protein kinase kinase kinase 19)
- RBM20 (RNA binding motif protein 20)
- NHLH1 (nescient helix-loop-helix 1)
- HSD11B1 (hydroxysteroid 11-beta dehydrogenase 1)
- PLCD4 (phospholipase C delta 4)
- SLC25A33 (solute carrier family 25 member 33)
- SLC38A8 (solute carrier family 38 member 8)
- NAT2 (N-acetyltransferase 2)
- CDH12 (cadherin 12)
- DRC1 (dynein regulatory complex subunit 1)
- SLC36A2 (solute carrier family 36 member 2)
- GOLGA6C (golgin A6 family member C)
- TCIRG1 (T cell immune regulator 1, ATPase H+ transporting V0 subunit a3)
- ARSD (arylsulfatase D)
- UBN2 (ubinuclein 2)
- BSPRY (B-box and SPRY domain containing)
- ACOT11 (acyl-CoA thioesterase 11)
- CCDC178 (coiled-coil domain containing 178)
- CR1 (complement C3b/C4b receptor 1 (Knops blood group))
- COL27A1 (collagen type XXVII alpha 1 chain)
- SKIC8 (SKI8 subunit of superkiller complex)
- PFN1 (profilin 1)
- ZNF124 (zinc finger protein 124)
- WRAP73 (WD repeat containing, antisense to TP73)
- UCP2 (uncoupling protein 2)
- ATP11C (ATPase phospholipid transporting 11C (ATP11C blood group))
- TENT5C (terminal nucleotidyltransferase 5C)
- SLC16A1 (solute carrier family 16 member 1)
- SGTB (small glutamine rich tetratricopeptide repeat co-chaperone beta)
- NDUFB8 (NADH:ubiquinone oxidoreductase subunit B8)
- YTHDF3 (YTH N6-methyladenosine RNA binding protein F3)
- STAC2 (SH3 and cysteine rich domain 2)
- SGPL1 (sphingosine-1-phosphate lyase 1)
- SPTBN5 (spectrin beta, non-erythrocytic 5)
- REM2 (RRAD and GEM like GTPase 2)
- IFFO1 (intermediate filament family orphan 1)
- AKR1A1 (aldo-keto reductase family 1 member A1)
- MRPL53 (mitochondrial ribosomal protein L53)
- MIXL1 (Mix paired-like homeobox)
- MIF (macrophage migration inhibitory factor)
- KLHDC2 (kelch domain containing 2)
- NOPCHAP1 (NOP protein chaperone 1)
- LOC124904542 (uncharacterized LOC124904542)
- COX7C (cytochrome c oxidase subunit 7C)
- EXOC1 (exocyst complex component 1)
- MRPL21 (mitochondrial ribosomal protein L21)
- ATAD2 (ATPase family AAA domain containing 2)
- CCDC73 (coiled-coil domain containing 73)
- SYT12 (synaptotagmin 12)
- PPIA (peptidylprolyl isomerase A)
- TRIOBP (TRIO and F-actin binding protein)
- OTUD4 (OTU deubiquitinase 4)
- DNPEP (aspartyl aminopeptidase)
- CCT6A (chaperonin containing TCP1 subunit 6A)
- C16orf86 (chromosome 16 open reading frame 86)
- ART3 (ADP-ribosyltransferase 3 (inactive))
- TPTE2 (transmembrane phosphoinositide 3-phosphatase and tensin homolog 2)
- THAP12 (THAP domain containing 12)
- CC2D2B (coiled-coil and C2 domain containing 2B)
- ZGLP1 (zinc finger GATA like protein 1)
- SNF8 (SNF8 subunit of ESCRT-II)
- ANKDD1A (ankyrin repeat and death domain containing 1A)
- GPR141 (G protein-coupled receptor 141)
- FBXO41 (F-box protein 41)
- PLEKHA3 (pleckstrin homology domain containing A3)
- OLA1 (Obg like ATPase 1)
- LRATD1 (LRAT domain containing 1)
- ZNF784 (zinc finger protein 784)
- IFIT1 (interferon induced protein with tetratricopeptide repeats 1)
- CDH23 (cadherin related 23)
- ZNF704 (zinc finger protein 704)
- UBA52 (ubiquitin A-52 residue ribosomal protein fusion product 1)
- GINS4 (GINS complex subunit 4)
- FHL3 (four and a half LIM domains 3)
- ZNF148 (zinc finger protein 148)
- ARRDC3 (arrestin domain containing 3)
- LHFPL4 (LHFPL tetraspan subfamily member 4)
- DDIT4 (DNA damage inducible transcript 4)
- SKIL (SKI like proto-oncogene)
- SPTSSA (serine palmitoyltransferase small subunit A)
- LGALS3 (galectin 3)
- ITPRID2 (ITPR interacting domain containing 2)
- CCDC186 (coiled-coil domain containing 186)
- RAB3GAP2 (RAB3 GTPase activating non-catalytic protein subunit 2)
- EEF2 (eukaryotic translation elongation factor 2)
- MAP3K21 (mitogen-activated protein kinase kinase kinase 21)
- ZC3H12C (zinc finger CCCH-type containing 12C)
- MAPK6 (mitogen-activated protein kinase 6)
- UNC93B1 (unc-93B1 regulator of TLR signaling)
- XRCC5 (X-ray repair cross complementing 5)
- CFAP161 (cilia and flagella associated protein 161)
